Organism: Homo sapiens
Source: Harmonizome dataset NIBR DRUG-seq U2OS MoA Box Gene Expression Profiles (part 2 of 2)
Set type: drug perturbation
Association: gene-drug perturbation associations by differential expression of gene following drug perturbation
Measurement: gene expression by RNA-seq

Decreased expression, continued:
PAM16, TPR, PYCR2, BUB3, NAT14, MLXIPL, GDI2, BTRC, MED12, SNW1, AIMP2, FBXO21, SLC12A7, ERBIN, PDHB, ZNF655, GTF2A2, DNAJC5, UBE2M, ZNF599, MEA1, ATG4B, PDCD6IP, ROGDI, MRPL12,
FHOD1, CHD4, ZNF598, METTL1, PLPBP, EIF3J, SSBP3, MAT2A, GNB1, GNB1L, IFT27, LACTB, TRADD, RAB2A, PIK3R3, ZPR1, RMDN3, MAPK14, SMAGP, CPSF2, ERAL1, HINT3, HACL2, URM1, STIL,
MFN1, KDELR3, POLR1A, RANBP9, SSH3, SIRT3, EHD2, CMC1, DBT, ARHGEF11, EEF1E1, MAU2, CACYBP, PRPF19, HSPD1, TBC1D24, L3MBTL2, CMSS1, VCP, KLC4, EXOSC2, PMF1-BGLAP, MCMBP, SMC5, NOC4L,
MED16, PIAS3, SFXN3, CHMP6, SLC43A3, MARCKSL1, TMEM37, EPOR, HERC2, WRAP53, EIF2S1, IGF2BP2, RBM6, ABCC5, RAB8A, PPP1R7, ZNF512, SLC29A3, DPYSL4, CC2D1B, STXBP6, TRMT2A, KIF22, DENND5A, SH3GLB1,
RDH11, C1GALT1, CDK10, TBKBP1, NONO, NASP, CEP164, GABARAPL2, TRRAP, KTN1, PIGH, IPO13, RUNX2, CENPF, WBP2, TEAD3, TARBP2, LAMA5, ZMIZ1, TP73, KHNYN, NCAPH, MICAL3, HAUS5, ARMC8,
MT1E, DUS1L, UBE2T, SEC14L1, CCM2, OGDH, NEK6, TXNRD2, GLI4, LEPROTL1, HEBP1, TTLL4, DBNL, APBB1, RPS6KA3, RELA, PSMD8, STN1, RAB40C, RRP1B, MAST3, PLEK2, CDC6, METTL22, NFATC3,
CNOT9, BMERB1, PISD, MICU1, RBCK1, COA4, PANK4, SNRNP40, ABTB1, PTPN18, ARMCX2, CEBPZOS, KIF13A, CCDC152, SLC39A13, TRIP10, HOXB3, CEP55, GPAT4, PRPF31, ADD1, TELO2, TPMT, SIX5, BLOC1S6,
KRI1, HMBS, EPB41L5, WDR3, PTGES2, DBN1, DNAJC19, SLC25A19, YPEL3, RIPOR2, INTS9, ORC5, TRIM47, PTBP1, TUFT1, GSDME, CORO7-PAM16, RAPGEF2, MAGEA1, ESCO2, ZFYVE19, TACO1, BRD8, PIGV, TUBGCP6,
CCDC24, PIANP, GLRX, MCU, EDC4, ACTR3, SYNGR3, PIAS1, RNASE12, ZBED1, MAP1B, ABCF3, TMEM184B, SH3BP5, NIPSNAP1, DDX51, ALG1, RTL10, DCUN1D2, USP24, LAMTOR4, DHX37, TEAD4, APBA3, EPS8L2,
PTPN9, CCDC22, ELOVL5, PAICS, B4GALT3, BCS1L, NOL12, VAMP2, EDN2, EXO5, ZNF691, MUS81, SYNPO, GGPS1, AURKC, PDF, TFDP2, PKN1, ATN1, ANKS3, CCNO, SLC66A2, GTPBP3, AIFM2, MED11,
MNAT1, ARID1A, GPSM1, INTS10, GPT2, GNL3, TSEN54, FADS2, SSBP2, CCS, CISD3, SLC7A11, UHRF1, FKBP15, FZR1, CACNB3, BAIAP2L1, DVL2, EME1, ANXA10, TLE1, EIF2AK2, NSF, MVB12B, UBE2D2,
SLC38A12, USP19, RRP7A, SPNS1, ARPC5, TTYH2, SMIM20, IVD, SYVN1, TAOK1, RXRB, PIP4K2A, TMEM39B, LMTK2, DERA, MED29, HSDL1, CCDC167, PHETA2, SS18, KCNG1, MACF1, RPAP1, INPP5J, NLRP4,
TICRR, MAGOHB, CCDC9B, KAT2A, AGO1, MCM3AP, ANKRD52, SPACA9, BLVRA, THRB, RUNX1, PPP6R3, MTA3, MBD4, NISCH, HIF1AN, APTX, AQR, C6orf136, DCBLD2, HCFC1, ODF2, HMGCL, BRCA1, SLC27A4,
ZSCAN18, STRN, TIAM2, EIF2B3, CRYBG2, SELENOK, IPO11, MPP2, ROCK2, ZNRF1, ATAT1, EIF4EBP1, ELOVL1, COG5, LEMD2, SH3PXD2A, ALAS1, RIPK1, ZYX, APOBEC3B, DDX27, SPG7, EFTUD2, VAPB, PRELID3A,
GMCL1, CNN3, PTPN1, HSD17B11, TLE3, AAAS, IFT52, PHLPP1, MAPRE2, ST20-MTHFS, CENPE, PARD3, MESP1, MIOS, RRP12, PSMF1, MSH2, SCLT1, ARFGAP1, CSNK2A2, PRRC2A, FES, VRK2, MCM4, RHOT2,
CALCOCO2, AKR1A1, KCNAB2, ARMH3, DMAC2L, PSMD13, SNX17, GPR108, FGD1, JMJD4, PFDN4, WDR82, EIF3M, SEMA4C, EZH2, TMEM9, BATF3, ACTR1A, RILPL2, PBRM1, NPPC, PLXNB2, MED25, RINT1, FANCD2,
POLD4, TMEM120B, METTL4, COX15, RGS19, DCP1B, MSH6, SRFBP1, PDCD10, RRP9, ABHD4, ARRDC1, CEP57, LONP1, TRAFD1, TEX2, RCAN3, TGFBI, IRS1, RFC4, RPS6KA1, NANS, TRIM3, EFNA4, PLEKHG2,
PTMA, RFC2, DTD2, TOR2A, CPT2, PPP2R5B, SH3GL1, GSN, ARAF, LIMD2, MTHFSD, BLM, ATRIP, RMI2, ADCK2, GTF3C1, ADGRD1, DDX50, MAP3K3, BOLA1, HECTD4, PPP4C, CARD16, ANKRD9, SAPCD2,
SLC41A1, KIF23, SRC, SYCE1, WRAP73, LARP1, FDXR, ASAP1, MUSK, TUBGCP4, NMNAT1, CCNF, CASP6, MICALL2, PRRX2, UBASH3B, IFT46, SIRAL1, SDSL, OXSR1, TMX2, DHX16, CARD10, DHCR7, PTS,
MSRB1, GEMIN7, CTNNBL1, PSMD14, CLTC, AP3M1, ARG2, NIPSNAP3A, PSMC3IP, POLR1E, RPL39L, RRAS2, CAMK2G, WDR76, BORCS5, SLK, STARD3, VAMP7, PHGDH, RPS27L, RUSC1, NLRP2B, PRR5, ZDHHC18, RNF126,
CRADD, STIM1, SF3B3, TRIP12, MAVS, PTCD3, CKB, TAF9, VPS29, SCO2, RPUSD1, PELP1, SPRYD3, SLC5A6, NCK2, ISY1-RAB43, OTULINL, KIF7, MRPS27, BRICD5, OGG1, ACYP1, ASF1B, ANKZF1, SERPINH1,
RASA4B, TMOD3, NLRX1, SRGAP2, CUL4A, CNN1, TNRC6B, ARCN1, HMOX2, ISCA2, TNK2, ZSCAN2, PTPN21, DYNLRB1, MAP4K2, TOP2B, JMJD7-PLA2G4B, PMPCA, UGP2, DYNLL1, PFKP, INTS11, SF3A1, NES, CDAN1,
CDC34, TPGS1, ARL8A, GTF3C2, CHMP1A, AGFG1, PSMG3, MAP3K14, SFPQ, GIT2, DDX10, ZFYVE21, INTS14, HS1BP3, BRD3, EXOC5, MKI67, ARAP3, TNS1, RNASE3, XAGE5, HACD3, SESN3, PNPLA2, TCF7L2,
PLIN3, KHK, PPFIA1, TRAK1, SMIM29, MLLT1, KCTD15, SSH1, ZNF74, CUTC, CDCA7L, RUFY1, DNM1L, DVL3, NPHP4, TMEM53, MDFI, ARFIP2, PDAP1, SSNA1, MAP3K12, SUCLG1, ACTR2, EHMT1, GLCE,
NCOA5, NAPG, NSFL1C, RTKN2, CEP78, ZNF446, SEC22A, DDIAS, DEAF1, C11orf58, DKC1, MRPL40, URI1, ECD, NUDT19, PUSL1, MOCS1, SAYSD1, TIMM9, GTF2H2, ANKRD54, VPS33B, PDCD11, SDAD1, PPP1R11,
UBAC1, UMPS, ARFGEF2, ANKS1A, SOS1, SIPA1, BCL11A, DOK7, FAM53C, ALPK2, PRXL2C, NRF1, PRR13, MPV17L2, PRKRA, COMMD3, DTL, HGH1, SLC25A15, PPIF, TTC38, LDHD, SEC24C, CLCN3, CENPT,
USP9X, LRCH3, L2HGDH, MAP2K5, SPC25, EPB41L2, CRLF3, MYO9B, KDM2B, PRKCZ, MTOR, PACSIN2, SCCPDH, RETREG3, HDHD5, HNRNPLL, SHQ1, ROBO3, SPEG, EHD4, NEIL2, ATF7IP, MTMR12, CHKB, FZD9,
OXLD1, SFXN1, RXRA, RAB9A, CBR1, KIF3C, TAC4, SLC20A2, MOB1A, DYNC1I2, TRNAU1AP, PRIM1, INTS4, MRTO4, ETV2, NSUN4, EIF4G2, FAM110A, HEATR1, HR, S100PBP, CAPZA1, FUS, SH3PXD2B, MKLN1,
FAM229B, GLT8D1, UTP20, TMEM243, PRR14L, KEAP1, PRKCI, NXN, MPG, STOML1, STK11, TEX10, APH1B, AIFM1, RCCD1, UBA3, EXOC2, PCYT1A, TMEM63B, MRPL17, RPL7L1, LAYN, XRCC3, GSK3A, ABCE1,
MRPS18A, EP400, PRKCD, BNIP3L, ADORA2A, BLOC1S5, AFMID, PPOX, PSMA1, CUL7, IDE, LTO1, RAB22A, PYDC1, SCAMP5, CDK18, TMEM80, PFDN1, GIGYF1, TUB, SVBP, NDST1, PAAF1, LPCAT4, ERLEC1,
KLC3, CDC123, FLYWCH1, RNF31, STK39, DMAC2, WFS1, SNAPC3, ADIPOR2, HMCES, PPP1R26, PXMP2, MMP24, TRIM58, EIF1B, NUDT16L1, UBR7, GRHPR, SCAMP3, VANGL1, LASP1, ASTN2, NR1H3, SATB2, AGO3,
GTF2F1, TPCN2, CHST12, DEPDC1, VPS54, PLCG1, B3GAT3, SNX6, PLD2, TPRN, MCM8, TMEM165, MAGI1, CYTH1, COQ5, DNAJC21, PEX14, FAF1, TIGD5, TCAIM, PHETA1, LOXL4, ASCC1, KPNA3, TAOK2,
N4BP1, MPC2, NFS1, TMPO, DHX40, CEBPG, MRGBP, CROT, WNT11, SUPT5H, EPHB6, PPIE, ATG3, SLC30A6, RAB6B, HAGHL, TRIM6-TRIM34, NUBP2, CXXC5, C21orf58, LZTS1, GPX8, ADAR, FEZ2, GSPT1,
PFKM, KCTD14, MYBBP1A, ZNF32, HEXIM1, LARP4, TCF7L1, TLCD3A, EXOSC10, PANK3, VGLL4, EIF4E2, GOLT1A, NT5C2, RBMX, NOL6, ENTR1, METAP2, CHAF1B, MTUS1, ADAT1, CASC3, DPM1, BBX, CTDSPL,
DZIP1, CNOT10, HEMK2, SENP5, CHURC1-FNTB, TOMM40, TOM1L2, MIA3, RHPN1, PRRC2C, JOSD1, PRR5L, ZC3H14, RCC1, DENND3, RANBP10, ARIH2, ABAT, PABPC1L, THAP8, EZH1, MRPL38, OSBPL5, UBL4A, ERBB2,
FANCG, KAT14, RBFA, DRC11, CDK11A, MSI2, EGFL8, SKA2, LRR1, SMARCD1, NFKB2, PKN2, RASSF4, MAGED4B, CKLF-CMTM1, PLCE1, MXD3, CATSPERH, EXOSC8, MIGA2, ARL16, IWS1, PCYT2, TMEM60, STK38,
PHLDB1, FXR1, NDRG1, AMDHD2, BORCS8, IGBP1, PFN2, CSRP2, RBBP4, STK10, SLC6A9, ACOT9, ABLIM1, LCAT, PPP1R21, SLC35A5, MLLT6, CBX2, SLC27A1, CCDC50, NUMA1, SRXN1, NCOA3, C6orf62, KHDC1,
MUC1, PLEKHA8, ANKRD16, PGPEP1, TLCD1, BCAS2, BIN1, CENPI, CSNK1D, TROAP, ZNF704, GMEB2, TMEM63A, STARD7, ZRANB2, PELI3, NUBPL, SMAP2, SHMT1, CHRAC1, ZBTB44, CAMK1D, GPATCH11, SCLY, ANO2,
SMOX, DHRS11, CNOT2, IPO7, AGFG2, BOP1, GPR161, FBXW9, NCOA1, PKD1, SEC14L2, SUGP2, WDHD1, TARS2, RTEL1, KIF20B, NSD3, PDE7A, TPD52, LIN7B, TBL3, LYSMD2, C8orf88, CCDC107, STX7,
GUF1, ZBTB25, GABBR1, PWP1, IMPA2, CLSTN1, MRPL16, ZXDC, TSPAN5, RBBP8, EHD3, METAP1, PKNOX1, KRT18, SGO1, PPP6R2, RNF20, GOLGA7, ACBD5, MYRF, USP11, NUP214, MAIP1, ZMYM3, ALOX5,
TMEM101, RAB14, POLR3A, PUM2, SAP130, REXO5, ELP5, ADORA1, PAOX, MMS19, GOLGA3, TMEM268, NPC1, WRNIP1, SLC9A8, KLHL25, CPSF3, ADGRA3, NEURL1B, TNFAIP2, RAD54L2, INIP, SNAPC1, ECHDC1, GNL3L,
PKN3, NEK2, LCK, SMCHD1, DEPDC5, CCDC134, TRIM25, RBFOX3, MIEF2, DENND4A, RIC8A, GOLGA1, SRP54, TAF6, PITX1, PGM3, CEP72, UNC13B, METTL27, NDUFV3, METTL5, CCT3, HDAC6, CCDC25, NADK,
SIK3, VASH1, NUP107, DHX36, RFXANK, MASTL, MRS2, TMA16, LDLRAD4, ANP32E, TFPT, TEX264, MTG2, RNASE7, ENTPD4, CLPX, MRTFB, NSDHL, KCNN4, DDHD1, RNF220, SLC27A3, PRKD2, RMND5B, NUP62,
CLCN7, ABCF1, ST3GAL2, ACTR8, PSMD11, CALM1, NOP9, TMPRSS5, CIAO2A, SLC39A10, CRYGS, PSMG1, TMEM214, PLEKHG4B, TCF15, USP28, TGIF2, ABI1, ESYT1, C19orf12, HNRNPK, TRIM14, CCDC126, MVP, NDRG3,
GDAP2, IFT43, DIS3L, COA3, NR6A1, LDLR, TRAF5, RABL3, FN3KRP, MGAT5, MYO18B, CCDC90B, HAGH, KCTD9, STEAP3, USP14, LRRC1, WARS2, TBC1D22A, AK8, UBR5, HEXIM2, XPO7, ELMO2, LRIG3,
ARSI, PPP2R5D, ELP2, ARID5A, NVL, IQCB1, PLK1, DDRGK1, ARRB2, SEC62, CSRNP2, SRSF5, BCL3, NUP43, TJAP1, TUBA4A, OSBPL9, BAK1, LONP2, TRPM2, ANXA11, PIKFYVE, GMPS, NIF3L1, STX18,
RAC2, SP140L, SLC2A8, PDE2A, NUDCD1, MTCL1, NUDT16, GIGYF2, ZC3H18, ACBD4, MPC1, LIN37, HOXC6, ZNF250, EFR3B, DTX3, SPTLC2, HEMK1, BZW2, MTFR2, NRIP3, QSER1, ITFG2, DOK5, ZNF487,
PPP6R1, PDLIM3, TBC1D2, LARS2, MIER2, COPB2, ATG7, PRIMPOL, IKBKG, SUN1, PINK1, CENPX, DRG2, SCRN2, DAPK3, DHRS1, GPR162, MVD, EIF4ENIF1, INPP5K, PDLIM1, TSR2, DIPK1A, CTBP2, MPP7,
IKBKB, PNPLA6, TAX1BP3, CNKSR3, NOTCH3, TRIR, ZNFX1, SLC48A1, PPP4R1, PPP1R13B, ATAD2, PRMT5, APBB3, NCAPH2, UBE2E3, HSPE1, DCAF13, RGS9BP, KIAA1217, SENP2, TLK2, DNMT3A, LRRN2, FBXO44, MAB21L4,
CYP27B1, EIPR1, MEIS1, MTSS2, MRPS14, ZNF76, ARHGEF10, CHAC1, TPD52L1, TEAD2, SLC39A11, FBXO25, GATAD1, PPARA, LMO1, CDIP1, NUDT18, PNKD, DSTYK, WWP2, POMT1, BCKDK, SLC10A3, ZDHHC14, FAM219B,
SNX11, POLDIP3, STOML2, HSPB2, KIF1B, CENPP, SPIRE2, RAB35, ZNF662, IL4R, ZNF83, UCK2, CYB561, ANKRD23, RPAP3, DGKD, PRR5-ARHGAP8, CNPPD1, HEATR3, MTX2, FAHD2A, DIAPH3, TRIM68, GPS2, HIRA,
CDC23, GPHN, SLC39A14, TUBB4A, ZNF326, NFKB1, NREP, NCOR1, DELE1, DAXX, MED24, CTIF, GATB, RASSF2, MAST2, THAP6, RUVBL1, TIMCC, ORC6, RCOR1, TEX261, PARVG, UBXN2A, RHOQ, POLD3,
RNPS1, ABCF2, MDC1, TP53I13, ACADS, ADRA1B, VIRMA, SYNC, USP21, ZCCHC10, PHC1, STAT5B, PHACTR4, SCRN1, MRM1, ZNF248, ZNF609, DTX3L, ABHD6, SCX, THEM4, ANKFY1, TRPT1, LMNB1, INPP4B,
YIF1A, MCM5, DPF2, FLAD1, CCDC28A, AMIGO2, LRRC28, QTGAL, RHBDD3, PGRMC2, CDK5, SET, LGALSL, UBE2L6, SDHA, SLC45A3, MVB12A, PPP2R3A, C19orf44, AFTPH, GABARAPL1, CUL4B, CKLF, GNPTAB, LRRC75B,
ARHGAP17, GDF11, GCLM, UBE2E1, FBXL16, TP53RK, BORA, PHYHD1, AMBRA1, SAMD14, SEPTIN5, GLE1, RAB4B, PPP1R12C, RFT1, APBB2, ZSWIM4, HMMR, SAFB2, WDR13, HDHD2, DMTN, ELP3, JADE3, RASGRP2,
INTS8, PPARG, FRYL, SLC15A4, GUCY1A2, MTCH1, RANBP17, CRIP2, IFNAR1, BTF3L4, PIP5K1C, RHBDD1, TUBGCP5, HELZ2, USP5, TNNT2, CATSPER1, UFSP2, N4BP2L2, FNDC3B, ACAP3, WIPI2, SHB, YIPF1, ANP32A,
NOTCH1, ACSS2, XRCC5, ILF3, NAA80, RBBP9, LYPD6, PRXL2B, NEMP1, RAB40B, ATP8B3, AKAP12, SS18L1, PITPNM1, URGCP, PAQR3, IFNGR2, CLASP2, SLC25A10, JDP2, DEMA1, LETMD1, NDC1, SRPK2, OPLAH,
FNBP1L, OGFOD1, POLM, CCAR1, LYN, CNTROB, FBXW8, EXD3, IPPK, CBR4, AP3M2, NAPRT, GPC2, SGSM2, PRIM2, UNC13D, ATP5F1A, NFX1, GTPBP10, ZDHHC16, PLXNA1, ITPA, FLNB, BUB1, MLH3,
TUBA1B, CHST6, EPB41L4B, DCAF8, GCNT1, RTF1, PSAT1, RAD23B, KIAA0232, CROCC, CCDC93, HERC1, ANAPC2, CLPB, TBCCD1, NT5C, DHTKD1, DPF1, POLR2H, IL7R, MFSD12, FAN1, IBA57, BBS7, PHTF1,
KIAA0319L, SMAD2, SNPH, NMT2, LOC102724560, NCOA4, RAB11FIP3, WASHC2A, HUWE1, SFXN2, APPBP2, ADGRE5, CCDC137, FYCO1, KIF24, WDR55, MRPL47, MED30, NPRL3, CALCOCO1, SMIM19, GTSE1, FAHD2B, DHX32, TMEM131L,
CEP41, PRPF38A, CHST10, PSPC1, DERPC, TP53I3, ULK1, D2HGDH, SLC25A46, TRAPPC1, FBXO11, PAFAH1B3, MINDY2, CHIC2, PPP2CB, TPRA1, RASSF8, SLC30A5, WHR1, EMC8, NUP188, INTS5, EMG1, GPSM2, HSPA12A,
KIAA0513, CDCA7, NIBAN2, IKBKE, MYOM2, MTHFD1L, MRPL37, CCND3, PLAC8, GPKOW, SCAMP2, MOGS, TUBGCP3, BBS4, CNOT1, NDRG2, ARMCX3, ZNF467, KIF5C, RBL2, CACNA1H, DROSHA, RNF2, SP6, INSIG2,
RABEP1, DDX54, UPF2, UBE2V1, TP53BP1, CS, RAD50, SLC50A1, SLC30A3, PALM3, SFXN5, TRERF1, PIAS4, RWDD2B, SFR1, NAA60, NICN1, NLN, TRAF3IP2, LRRC45, ORAI1, TMX4, TCF12, ACAD9, ENAH,
CISD2, USP33, DDX18, RARG, DIAPH1, ARHGEF28, ATG4D, WIPI1, RHEBL1, CDC42SE2, ZNF335, ERMARD, IQCC, ACCS, OSBPL8, SYT12, SLC2A6, CCNA2, PRKAR2B, ACSL1, CTNNBIP1, C17orf75, UNG, UBE2J1, ZDHHC4,
PIP4K2B, MBTPS1, HEATR6, PSORS1C1, UCHL3, TMEM33, MEN1, SH3BP2, ARL4D, RAVER2, PIK3CB, CDC40, DPEP3, NAE1, KIF15, MED8, APPL1, ZNF133, AKTIP, F12, ANO6, CYS1, NUDT13, SEMA4B, NAA15,
EMC4, SKA3, CHRFAM7A, TRIM5, ZNF572, FYN, RABL2B, DALRD3, PSIP1, PARP12, CAMKK2, GAS2L1, AGPAT4, KLF2, RRBP1, SLC7A1, SLC30A9, RAB27A, RBPMS2, KANTR, CDK5RAP2, LRRC41, G3BP2, HNRNPA2B1, FOXK2,
UNC45A, MUC12, CCNC, NAA35, FAM193B, DRAM2, NT5C3B, DHX29, LTAP1, HPCAL1, SIRT6, CWC15, PCK2, CKS1B, SFT2D1, R3HDM1, ZNF747, ZNF146, CLTCL1, KCNK6, PHKG2, HMG20A, THADA, IPO9, PNMA2,
LIME1, AUNIP, PPA1, ADH5, ZC4H2, ZYG11B, RPRD1A, PTPN3, ASF1A, SNRNP27, USP13, TREH, SLC25A35, UBXN2B, WDR26, CHCHD4, MUC4, CHERP, SMARCAD1, DIPK1B, USP20, THEM6, FAM91A1, UBE2A, DDX46,
UTP18, FOXS1, SP2, NDC80, TESK2, KCNK5, FZD4, DUSP22, ZNF652, KLHL29, BIRC7, KLHL22, TSPAN14, CCDC88B, MAML1, ACSF3, TSEN2, RPS6KB1, GSK3B, SH3D19, MLPH, PIGX, PPM1M, WDR46, ADCK1,
TXNL1, SCAMP1, AGO2, WDR27, HSPA9, MPPE1, ECI1, SLC4A2, AGGF1, ZFP90, GRAMD1B, MRI1, EED, SLC8B1, DDX60L, TBC1D2B, REXO4, MAMSTR, WDR19, CDR2L, MAPK8IP1, FSTL3, WDR12, TFG, RAD17,
PPP3CB, DCHS1, ZNF839, RIOX2, MYO10, SOX18, HSD17B7, ARHGEF12, NR2C2AP, RIN1, KIFAP3, VPS35L, GATA4, DDAH2, SLC4A11, CENPC, TMEM259, KRIT1, EXOC1, DOCK5, CCDC34, RAB36, ZBTB42, SHOC1, ANKRD39,
HMGN3, ZNF337, MON1A, TNPO2, IFT38, SUGP1, TEAD1, U2AF2, PDSS2, ANXA8L1, FXR2, RNF213, CECR2, CASP9, SH2B2, OTUB1, TMEM187, PEX11A, POLH, SLC25A29, HELLS, NDUFA9, SUGT1, RBM5, LSM7,
GPN1, CASP7, TRMT10B, SMIM8, GOPC, EMC2, PTCH1, TMED8, VAMP3, ARAP1, RAP1GDS1, DUT, FKBP5, GPD2, PRPF4, COPG1, ELMOD3, AIMP1, TLCD5, CBX5, ISOC1, AHNAK2, PHF20L1, NFRKB, AP4E1,
MRPS7, SNRNP70, TACC1, ARFGEF1, SNAPC4, SPOUT1, NSMAF, PRPF40B, SMU1, PSMD10, GTF2E2, CORO2A, DHODH, TRIM62, SLC25A12, CEP250, KIAA0040, PATL1, CDC42BPB, HABP4, PRNP, KIF11, SAMD4A, HMG20B, RBIS,
SRSF9, TMEM92, MDP1, TNFRSF6B, COL7A1, KIZ, GOLGA2, ENDOG, FRS3, HSDL2, TRAK2, DPYSL5, UCP2, RFC5, ZNF480, VPS8, MND1, MDN1, HTATIP2, SLC35E2B, HPS6, METTL21A, GPR180, FPGS, RDX,
COPZ1, KLHL23, COL13A1, DENND4C, UTP6, BBIP1, INO80E, GLRX2, CCDC8, RTN4, ZNF623, PYGB, NANOS1, TAF12, LARP1B, YEATS4, CHST1, HNRNPA3, ABRAXAS2, ANKHD1-EIF4EBP3, UBE2D1, WDR77, MYO9A, UBP1, PSMD1,
BICDL1, FBXO22, TRA2A, RAB3GAP1, TP53INP2, CBL, C5orf22, PSMA4, DTWD1, GNAL, BCKDHA, DNAJA4, LCTL, NFE2, ASDURF, DGKQ, RBM19, IVNS1ABP, OLA1, PTPN23, MYORG, CACTIN, MFNG, URB1, ACOT8,
DCAF4, CC2D1A, PPP2R2A, CTPS1, STK24, DCAF5, CLASP1, DOK4, ARPC4-TTLL3, NUMBL, FOXO6, CERK, PDLIM2, SLC25A1, TIA1, ARHGEF7, EIF5A2, ISG20, STAU2, SCO1, ENOX2, BLACAT1, KCNJ3, ZNF513, C2CD2,
NUDT10, SULT1A3, CCDC77, USP3, ZNF354B, KIF26A, MAGEA8, CDK14, FAM117A, AP5S1, RHPN2, CCNDBP1, POLD1, SFMBT1, POLK, ST3GAL4, SLC1A3, E2F1, PIH1D1, ZNF577, CDYL2, PPM1B, MRPL33, MAP3K7CL, TK2,
EMP1, NXPE3, RNF135, IFNLR1, SRPRA, FAF2, GEMIN8, RFX2, SHMT2, FCF1, SMAD6, MARK2, SAP30L, KCTD20, LIFR, USO1, ALS2CL, DGKA, PSMB1, RNF146, EIF2B1, RPE, GCDH, PUS1, COL16A1,
ATP2B4, CDK5RAP1, ORAI3, RAB18, TGM1, INHBE, RGCC, THOC7, ZER1, PTDSS1, TANGO6, CCDC136, GART, VDR, MOCS2, TNFRSF12A, TRIP11, LMO4, BMPR2, TMEM237, PDSS1, WDR7, AGAP1, TMEM65, BRI3BP,
TP53I11, DTNA, NOTCH2NLC, CYSTM1, MMP14, A1BG, STK17B, ITGB3BP, TMEM50B, PLAA, LETM2, PARP9, RSPH9, ATPSCKMT, ANKRD13B, SBNO2, DERL2, TLN1, FIGN, SPICE1, TANC2, DHX35, NEDD9, BCL7A, HMBOX1,
SGK3, RDH14, MIGA1, GEMIN2, TAF9B, PRDM2, ARL3, SLC16A3, PLA2G6, OGFRL1, RFX1, FAR1, GNPDA1, ABHD8, KAT5, METTL6, PIP5K1A, USP40, NUP133, CELSR3, EXOC6B, MOB2, PWWP3A, B9D2, SMURF1,
RBM42, POLR3D, PDXDC1, CEP192, CCDC120, ZFHX3, NPRL2, ATAD3B, FUT1, HIP1, FMC1-LUC7L2, SLC7A8, DGCR2, ANAPC5, ACP6, KIF3B, CLIP3, STPG1, KMT2D, RRP36, MXD4, COPB1, SLC25A21, MAP7D3, C2orf72,
TMCO4, NUP37, ZDHHC11, CDC27, VPS16, RAB23, MSTO1, ILK, CNTNAP1, EGLN2, PDCD4, PIP4P2, CENPK, RPGRIP1L, PRUNE1, CD58, SCHIP1, NCBP3, SLC25A11, ARHGEF26, ABI3, KNOP1, TATDN1, EFCAB14, PXDC1,
PPP1R10, RANBP3, ASXL1, ARL2, RAB33B, KIAA0586, NTMT1, WASF3, LMTK1, SH2B1, RNF170, MZF1, NUP88, CERT1, RIMS4, ITSN2, SPAG7, CLCN6, MFF, FLT3LG, SLC29A2, CHFR, PHF21B, B3GNT4, CYB5R1,
HEXD, HAUS7, SMOC1, MOK, ARHGAP12, RB1, FBLIM1, ZNF821, TBC1D14, USP7, CFDP1, DPM2, NFKBID, FADD, GP6, KAZN, KPNA4, TCEAL2, CAPN5, TBCE, ATXN7L3, TUBB2A, DRC10, GRK3, NPHP1,
NFIA, NLK, MOB3A, DTX1, RAB11FIP1, PFKFB4, ACTG1, ST6GALNAC5, SNX21, DECR2, PDE8A, CGN, MTO1, MBOAT2, MLXIP, ACER3, ZCCHC9, REPS1, MAD2L2, FOXJ2, ACD, UCKL1, PHTF2, GGA2, KIF3A,
C1orf53, ABHD5, TTL, DCTN6, PATZ1, AKAP11, TRAPPC11, GTF3C3, RGS10, TPK1, YWHAQ, CCDC188, RIMS2, B4GALNT4, MAX, ZCWPW1, CLCN4, NOTCH2NLB, AKR1C3, MMGT1, MRPL3, MSH3, TSEN34, COQ8B, TAX1BP1,
DESI2, GIPC1, ARHGAP19, RCE1, STAM, AUTS2, SNX13, FAM229A, HYAL3, ZNF619, CSNK1G1, SSX2IP, RER1, CREB3L1, FCHO1, SNX4, PTRH1, KANK1, MACO1, SMARCA2, HERC6, SLC30A7, GGTLC2, TRAPPC6B, RRM1,
SMG1, LPIN1, TMEM87B, CAMK1, SNX27, ROCK1, MINDY1, SPINDOC, VMP1, NOTCH2, ATL3, NAV1, LBHD1, CDKN2C, RANGRF, ECHDC3, ECT2, PSMC2, POU2F1, AARS2, UCK1, PSME4, DHRS7B, DHX57, GLYAT,
ANO8, SRRD, NOL7, RBMXL1, GALK1, LSM11, SAMHD1, SPTB, VPS39, CLTA, WASF1, TM7SF2, PRKCQ, DPP3, NEIL3, ELAC2, ANKRD2, SMARCC2, STX2, ARPC1A, TBC1D7, SSB, CCM2L, DYSF, TCEAL6,
MYZAP, SRBD1, GFPT2, RNF10, SAMD10, PTPMT1, DNM2, RHOBTB1, ADORA2B, NAT9, BAIAP3, CYB5D2, ALDH16A1, AADAT, CCBE1, SCRIB, ALKBH3, CEP128, KLHL17, SMARCAL1, ZNF618, CYP24A1, BDH1, SUN3, NRAS,
PHF21A, CNNM4, PRKCA, HSH2D, PAPSS1, KDELR2, ZNF518A, SFI1, TLN2, SMG5, GAR1, PKD1L2, NARS2, PRKD1, AKAP9, MLH1, COIL, OSBPL10, FAM241B, ZNF638, DNMT3B, ZNF71, PREPL, ASPSCR1, HOMER3,
XRN2, ACO1, RCC2, DBF4B, ALDH3B1, ATP11B

Gene list: BC-25-VR48_10uM
Dose=10uM, N-[(2R,6R)-2,6-dimethylpiperidin-4-yl]-4-(7-fluoro-1H-indol-3-yl)pyrimidin-2-amine, IKBKB inhibitor targeting IKBKB (Novartis, 57936179)
Link: https://pubchem.ncbi.nlm.nih.gov/compound/57936179
